Organism: Homo sapiens
Source: Enrichr library HDSigDB Human 2021
Set type: gene signatures collected for Huntington's disease research
Resource: https://www.hdinhd.org/

Genes (1511):
AACS, AARS1, AARSD1, ABCB10, ABCC1, ABCD2, ABCD4, ABHD11, ABHD16A, ABHD17A, ABHD8, ABL1, ABTB1, ACAA1, ACADM, ACADS, ACBD6, ACCSL, ACOT9, ACSBG1, ACTR5, ACVR1C, ADAMTS18, ADAMTS6, ADCY3,
ADCYAP1R1, ADGRB2, ADPRH, ADRA2C, ADRM1, AGGF1, AGK, AGO4, AHDC1, AIP, AKAP12, AKAP9, AKR1A1, AKR7A2, AKR7A3, AKR7L, AKT1S1, ALAS1, ALCAM, ALDH16A1, ALDH2, ALG6, ALKBH7, ALMS1, ALYREF,
AMDHD2, AMER3, AMPH, ANAPC1, ANAPC5, ANGPT1, ANKDD1A, ANKRD10, ANKRD13A, ANKRD27, ANKRD44, ANKRD50, ANKS6, ANO3, ANO5, ANO8, ANP32B, ANTKMT, AP2S1, AP4S1, AP5S1, APMAP, APRT, ARF1, ARF5,
ARFGAP1, ARFGAP3, ARFGEF3, ARGLU1, ARHGAP44, ARHGEF10L, ARHGEF15, ARHGEF25, ARHGEF40, ARL2BP, ARMC5, ARMCX5-GPRASP2, ARPC1A, ARPC1B, ARPC4, ARPP21, ARRDC1, ARSB, AS3MT, ASB6, ASCC2, ASIC2, ASL, ASPHD2, ASXL3,
ATAD2B, ATAD3A, ATAD3B, ATAD3C, ATE1, ATG2A, ATG4A, ATG4D, ATOH8, ATOX1, ATP13A2, ATP5F1A, ATP5F1B, ATP5F1C, ATP5F1D, ATP5F1E, ATP5F1EP2, ATP5IF1, ATP5MC3, ATP5ME, ATP5MF, ATP5MG, ATP5MGL, ATP5PF, ATP5PO,
ATP6V0A1, ATP6V0B, ATP6V0C, ATP6V1B2, ATP6V1E1, ATP6V1F, ATP6V1G1, ATP8A1, ATP9A, ATRX, ATXN7L3, ATXN7L3B, B3GAT2, B3GAT3, B4GALT7, BACH1, BAG6, BARHL2, BAX, BAZ2B, BBS7, BCKDK, BCL2L15, BDH1, BET1L,
BEX1, BEX2, BEX4, BIRC6, BLMH, BLOC1S4, BMP5, BOLA1, BPIFB6, BRINP1, BRINP2, BRINP3, BRPF3, BRSK1, BRWD1, BSCL2, BTBD17, BTBD8, BUB3, C1QC, C1QL2, C1QTNF4, C2CD5, CACNA1B, CACNA1D,
CACNA1E, CACNA2D1, CACNG4, CACNG8, CACTIN, CADM4, CADPS2, CALB2, CALM2, CALM3, CAMK2N2, CAPN1, CAPN12, CAPN5, CASD1, CASK, CATSPERG, CAVIN3, CBFA2T3, CBLB, CBR1, CBX2, CBX4, CBX8, CC2D1A,
CCDC106, CCDC12, CCDC177, CCDC22, CCDC39, CCDC61, CCDC71, CCDC85B, CCL18, CCL27, CCL3, CCL3L1, CCL3L3, CCND1, CD200, CD70, CD83, CD99L2, CDC16, CDC25A, CDC42BPB, CDC42BPG, CDH19, CDH20, CDH22,
CDH7, CDH8, CDK10, CDK5, CDK5R1, CDK5R2, CDKAL1, CDKL1, CDKN2D, CDYL, CELF4, CELF5, CEMIP, CENPB, CENPC, CENPF, CEP120, CERS4, CETN3, CFAP410, CGN, CHCHD1, CHCHD10, CHCHD2, CHCHD2P9,
CHD3, CHD7, CHD9, CHDH, CHMP1A, CHMP4B, CHMP4BP1, CHMP6, CHRFAM7A, CHRM4, CHRNA7, CHST12, CHUK, CIDEA, CIRSR, CISD1, CITED2, CLASRP, CLCC1, CLDN14, CLIC1, CLPTM1, CLTA, CMPK2, CMSS1,
CMTM7, CMTR2, CNNM2, CNOT2, CNRIP1, CNTN6, CNTNAP2, COA3, COG7, COIL, COL12A1, COL19A1, COL9A2, COL9A3, COMMD4, COMP, COMTD1, COPG2, COPS9, COQ7, CORO1A, COX14, COX16, COX19, COX20,
COX4I1, COX6B1, COX6C, COX7A2, COX7A2P2, COX7C, COX8A, CPS1, CRELD1, CRIP2, CRLF2, CRMP1, CROT, CRPPA, CRYL1, CSF2RA, CSMD1, CSMD2, CSMD3, CSNK1D, CSNK1G2, CSPG5, CST3, CST6, CST7,
CTBP1, CTDP1, CTIF, CTPS2, CTSL, CTSV, CTU2, CYTH1, DAPK1, DAPK3, DCAF12L1, DCAF12L2, DCAF5, DCAF6, DCLK2, DCTN3, DDAH2, DDRGK1, DDT, DDTL, DDX46, DDX49, DENND4C, DGAT2, DGKD,
DHX32, DLG3, DLG5, DLGAP1, DMAP1, DMWD, DNAJB3P, DNAJC30, DNPEP, DOCK11, DOHH, DOK7, DPM3, DRAP1, DSC2, DSEL, DST, DUS3L, DUSP28, DYNC1I1, DYNC2H1, DYNLL2, E2F2, E2F3, EBF4,
ECPAS, EDF1, EFHD2, EGLN1, EHBP1, EHMT2, EID2, EIF2AK4, EIF4A3, ELOVL2, EML4, EML5, EML6, ENDOG, ENHO, EPB41L4B, EPC1, EPHA3, EPHA7, EPHB1, EPHX4, EPS8, ERC1, ERC2, ERGIC3,
ETV4, EVA1B, EVI5L, EXD2, EXO5, EXOC7, F8A1, F8A2, F8A3, FAF1, FAHD2A, FAHD2B, FAIM, FAM110B, FAM135A, FAM13A, FAM13B, FAM149A, FAM156A, FAM156B, FAM163B, FAM171B, FAM181B, FAM184B, FAM221A,
FANCC, FANCG, FANCL, FAU, FBH1, FBL, FBLL1, FBXL15, FBXL17, FBXL6, FBXO10, FBXO11, FBXO21, FBXO25, FBXO31, FBXO41, FBXO6, FBXW4, FCSK, FDXACB1, FEM1A, FGFR4, FIBP, FIG4, FIS1,
FJX1, FKBP8, FKRP, FLCN, FLOT1, FLOT2, FLRT3, FLT3LG, FLYWCH2, FMC1, FMC1-LUC7L2, FNDC3A, FOCAD, FSD1, FSTL5, FTL, FUOM, FUT8, FXYD6, FXYD6P3, FXYD7, FYN, FYRD1, FZR1, GAA,
GADD45G, GADD45GIP1, GALE, GALK1, GALNT11, GALNT2, GALT, GAPVD1, GAS1, GDI1, GEMIN4, GET4, GGN, GIPC1, GLMN, GLRX5, GNB2, GNB5, GNG2, GNL2, GOLGA4, GORASP1, GPAA1, GPD1, GPD1L,
GPD2, GPR150, GPR158, GPR162, GPR27, GPR85, GPRASP1, GPRASP2, GPRIN3, GPX1, GRAMD1A, GRIK2, GRIK5, GRK4, GRK6, GRN, GSPT2, GTF2I, GTF2IRD2, GTF2IRD2B, GTF3C6, GUF1, GUK1, H1-10, H2AC4,
H2AC8, H2AJ, H2BC5, HACE1, HAGHL, HAUS4, HAUS7, HERC1, HIGD2A, HIGD2B, HIKESHI, HINT1, HJURP, HM13, HMG20A, HMGN3, HNF1B, HNRNPAB, HNRNPR, HOOK1, HOOK2, HP1BP3, HPCAL4, HPDL, HS3ST5,
HSPA2, HTRA2, HYDIN, HYI, HYLS1, ICA1, ICA1L, IDH3G, IDNK, IER5, IFITM10, IGFBP4, IGSF10, IL12RB2, IL1R1, ILK, IMPDH1, INAFM1, INKA2, INO80B, INPP4B, INSM1, INTS1, INTS14, IPCEF1,
IQSEC2, IRF2BP1, IRGM, ISOC1, ITGAX, ITGB3, ITM2C, JAZF1, JPH3, JPT1, JTB, JUN, JUND, KANK2, KAT5, KATNB1, KCNB2, KCNJ12, KCNJ18, KCNJ3, KCNK12, KCNK2, KCNMB4, KCTD8, KDELR1,
KDM1A, KEAP1, KIDINS220, KIF26B, KLHL17, KLHL26, KLHL29, KPTN, KRT10, KRTCAP2, L3MBTL3, LAGE3, LAMTOR4, LANCL2, LAPTM4A, LCA5, LCMT1, LCMT2, LCTL, LDLRAD4, LETM2, LGR5, LHFPL2, LINC01089, LMNB1,
LMO1, LNX1, LNX2, LPCAT1, LRFN1, LRFN3, LRFN4, LRIG2, LRP12, LRP1B, LRPAP1, LRRC24, LRRC3, LRRC45, LRRC4C, LRRK2, LRRN1, LRRTM2, LRTM2, LSM4, LSM5, LSM7, LTBP4, LTK, LUC7L3,
LY6H, LYRM2, LYSMD1, MAB21L1, MACF1, MACROD1, MACROH2A1, MAEA, MAF1, MAGED1, MAGED2, MAGEE1, MAGI1, MALAT1, MAML3, MAN2A1, MANBAL, MAP1LC3A, MAP2K2, MAP3K10, MAP3K11, MAP3K4, MAP3K5, MAP3K7, MAPRE3,
MARCHF9, MARCKS, MARCKSL1, MARK1, MATK, MB21D2, MBD5, MCRIP2, MCU, MDGA1, MDP1, ME3, MED18, MED24, MED28, MEG3, MEG8, MEIS1, MEIS3, MEIS3P1, MEIS3P2, MEST, METAP1D, METRN, METTL26,
MFF, MFN1, MFN2, MFSD11, MGA, MGAT1, MGLL, MICOS10, MICU1, MID1IP1, MIEF2, MIER2, MIF, MINAR1, MIR9-2HG, MITF, MKNK1, MMP16, MNDA, MOCS2, MORN4, MPHOSPH6, MPLKIP, MPND, MPPED2,
MPST, MRI1, MRPL12, MRPL13, MRPL14, MRPL18, MRPL21, MRPL28, MRPL34, MRPL52, MRPL53, MRPS12, MRPS18C, MRPS21, MRPS23, MRPS24, MRPS28, MRPS7, MSH2, MT1X, MT2A, MTA1, MTERF1, MTHFS, MTLN,
MTMR11, MTMR12, MTMR14, MTPAP, MTREX, MTURN, MUC15, MVB12A, MVD, MVK, MYCBP2, MYH13, MYL6, MYL6B, MYT1, MYT1L, N4BP3, NAA38, NAE1, NALCN, NAP1L4, NAT14, NAV3, NBEA, NCALD,
NCBP2AS2, NCK2, NCKAP5L, NCOA2, NCOR1, NDFIP1, NDN, NDST3, NDUFA1, NDUFA11, NDUFA13, NDUFA2, NDUFA5, NDUFA6, NDUFA7, NDUFA8, NDUFAB1, NDUFAF3, NDUFAF8, NDUFB11, NDUFB3, NDUFB4, NDUFB5, NDUFB6, NDUFB8,
NDUFC1, NDUFC2, NDUFC2-KCTD14, NDUFS2, NDUFS3, NDUFS6, NDUFS7, NDUFS8, NECAB1, NEDD4L, NEK6, NELFB, NELL2, NENF, NEU1, NEXMIF, NF1, NFIB, NFIX, NFKB1, NFKBIA, NFKBIL1, NFRKB, NFU1, NFXL1,
NFYB, NFYC, NGRN, NHLH2, NHSL3, NIPAL3, NIPBL, NIPSNAP2, NLGN1, NME1-NME2, NME2, NME2P1, NME3, NOB1, NOL4, NOL9, NRG3, NRIP1, NRIP2, NSD2, NSMAF, NTF3, NTN4, NTRK3, NUDT16L1,
NUDT19, NUDT22, NVL, NXN, NYAP1, NYAP2, OAZ1, OGFR, ONECUT2, OPLAH, OSBPL3, OXSR1, PABPC4, PABPN1, PAK1IP1, PAM16, PANK4, PAQR3, PARD6G, PARP12, PARVA, PASK, PATZ1, PAX6, PCDH8,
PCDHB15, PCDHB5, PCDHB7, PCGF1, PCK2, PCLO, PCNX1, PCNX2, PCSK1N, PDCD2, PDE1C, PDE3A, PDGFA, PDHB, PDS5A, PEBP1, PEX14, PEX19, PEX5, PFDN6, PGAP4, PGM2L1, PGP, PGRMC1, PHACTR1,
PHACTR3, PHAX, PHC1, PHF2, PHF3, PHLPP2, PHPT1, PICK1, PIGY, PIK3CB, PIK3CD, PIN1, PJA1, PKD2, PKIB, PKN1, PLCXD1, PLEKHA5, PLEKHG3, PLIN2, PLPP7, PLPPR1, PLPPR3, PLXNA1, PLXNA2,
PMM1, PMM2, PNCK, PNKP, PNMA3, POFUT3, POLA2, POLR1C, POLR1D, POLR2A, POLR2C, POLR2F, POLR2I, POLR2L, POLR2M, POLR3A, POMGNT1, POMGNT2, POP7, PPFIA2, PPFIA3, PPL, PPM1A, PPM1H, PPOX,
PPP1R14B, PPP1R14C, PPP1R21, PPP1R26, PPP1R35, PPP1R9A, PPP2R2B, PPP2R3B, PPP6R3, PRDX2, PRDX5, PRKAG1, PRKDC, PRKRA, PRMT1, PRMT2, PROM1, PROSER2, PRPSAP1, PRR22, PRR35, PRRC1, PRXL2B, PSMB3, PSMB4,
PSMB5, PSMB6, PSMC3, PSMD3, PSMD6, PSMD8, PSME1, PSME2, PSMG4, PSPC1, PSTK, PTGES3L-AARSD1, PTPA, PTPRN2, PUF60, PYHIN1, PYM1, QSOX1, R3HDM4, RAB15, RAB1B, RAB1C, RAB22A, RAB24, RAB27A,
RAB35, RAB3IP, RAB4B, RAB5C, RAB8A, RABAC1, RAC3, RACK1, RADIL, RALGAPA1, RANBP17, RANBP3, RAPGEF2, RAPGEF4, RASA4, RASA4B, RASGEF1A, RBM28, RBM42, RBM45, RBX1, RCAN3, RCHY1, RDX, RELN,
REV3L, REX1BD, RFTN1, RGMA, RGS17, RGS9, RHBDF1, RHBDL1, RHOB, RHOF, RIMS2, RIMS3, RING1, RIOK1, RIPPLY2, RMND5B, RNASEH2B, RNASEH2C, RNASEK, RNASET2, RNF112, RNF113A, RNF126, RNF144B, RNF187,
RNF215, RNF220, RNMT, RNPEP, RNPS1, ROBO1, ROMO1, RPL11, RPL13, RPL13A, RPL14, RPL18, RPL18A, RPL19, RPL22L1, RPL23, RPL23A, RPL24, RPL26, RPL26L1, RPL28, RPL29, RPL32, RPL34, RPL35A,
RPL36, RPL37, RPL37A, RPL37AP8, RPL38, RPL39, RPL6, RPL8, RPL9, RPLP0, RPLP0P6, RPLP1, RPLP2, RPP21, RPP25L, RPP40, RPRM, RPS10, RPS14, RPS15, RPS17, RPS18, RPS19, RPS2, RPS20,
RPS21, RPS27A, RPS27L, RPS28, RPS29, RPS5, RPS6KA4, RPS6KC1, RPS7, RPS8, RPS9, RPSA, RPSA2, RRAGA, RRP1, RTF1, RTL8A, RTL8B, RTL8C, RTN1, RTN2, RYR2, RYR3, S100A6, S1PR2,
SAMD14, SAMM50, SAP18, SATB1, SBF2, SCAND1, SCAPER, SCG5, SCN11A, SCRN1, SCRN2, SCYL1, SDCCAG8, SEC61A2, SEC61B, SELENOH, SELENOM, SEM1, SEMA3A, SEMA5A, SEMA6B, SERF1A, SERF1B, SERGEF, SERP2,
SERPINA3, SERPINB2, SERPING1, SETX, SEZ6, SF3B4, SF3B5, SFRP4, SFXN1, SGCE, SGIP1, SH2D3C, SH3BGR, SH3GLB2, SH3YL1, SHD, SIPA1L2, SIRT4, SLC11A2, SLC16A14, SLC22A17, SLC25A12, SLC25A27, SLC25A38, SLC25A4,
SLC26A11, SLC2A6, SLC2A9, SLC35B1, SLC35E4, SLC35F3, SLC35H1, SLC39A10, SLC39A6, SLC44A5, SLC4A3, SLC6A15, SLC75A1, SLC7A4, SLC8A1, SLC8A3, SLC9A9, SLCO2A1, SLIT3, SLITRK1, SLITRK2, SLITRK3, SLK, SMARCB1, SMDT1,
SMIM10, SMIM10L1, SMIM10L2A, SMIM10L2B, SMIM12, SMIM18, SMIM26, SMIM30, SMIM7, SMOC1, SMPD2, SMS, SMURF1, SMYD2, SNAP47, SNCA, SNCB, SNHG16, SNRNP70, SNRPB, SNRPC, SNX11, SNX24, SNX32, SNX8,
SOBP, SOST, SOX4, SP5, SPCS3, SPG7, SPOUT1, SPPL3, SPRED3, SRC, SRD5A3, SREBF2, SRP68, SRSF11, SRSF4, SS18, SSBP1, SSBP3, SSH2, SSR4, SSTR3, ST6GALNAC4, ST6GALNAC5, ST6GALNAC6, ST8SIA3,
STAG1, STARD5, STARD9, STAT1, STAT5B, STK16, STK3, STMN3, STOML1, STRADB, STRIP1, STRN4, STX6, STXBP5L, STYK1, SUCLG1, SULT4A1, SV2B, SVOP, SYN2, SYN3, SYNDIG1L, SYNE1, SYNGR3, SYNPR,
SYT1, SYT13, SYT16, SYT5, TAF11, TAFA5, TAP2, TAPBPL, TAPT1, TBC1D1, TBC1D10A, TBC1D16, TBC1D22B, TBC1D23, TBC1D31, TBCA, TBCB, TBCC, TCAF1, TCEAL3, TCEAL5, TCERG1, TCF25, TENM2, TERF1,
TESC, TFPT, TGFB3, THAP11, TIA1, TIAM2, TIGD2, TIMM13, TIMM17A, TIMM22, TIMM23, TIMM23B, TIMM44, TIMM50, TIMM8B, TIPE1, TLX3, TM2D2, TM2D3, TM7SF2, TMBIM6, TMC3, TMED1, TMEM115, TMEM121,
TMEM131L, TMEM132C, TMEM132E, TMEM134, TMEM14B, TMEM14C, TMEM14DP, TMEM14EP, TMEM150A, TMEM158, TMEM160, TMEM161A, TMEM169, TMEM191B, TMEM191C, TMEM198B, TMEM203, TMEM219, TMEM242, TMEM50A, TMEM60, TMEM67, TMEM87B, TMSB10, TMSB4X,
TMTC2, TMUB1, TNC, TNFSF9, TNIK, TOMM40, TOMM40L, TOMM6, TOP2B, TOR2A, TPBG, TPCN2, TPGS1, TPM1, TPST2, TRAM1L1, TRAPPC11, TRAPPC3, TRERF1, TRHDE, TRIM32, TRIM35, TRIM66, TRIP10, TRIR,
TRMT2B, TRNAU1AP, TRO, TRPC6, TRPM4, TRPV2, TSEN34, TSHZ1, TSLIG3C, TSNAX, TSPAN17, TTC19, TTC28, TTC39C, TTC9B, TTLL1, TUBB2A, TUBB2B, TUBGCP5, TULP3, TUNAR, TUT7, TWF2, TXN, TXNDC15,
TXNRD2, U2AF1, UBA2, UBA52, UBB, UBC, UBE2E3, UBE2O, UBE3B, UBIAD1, UBXN1, UBXN6, UCHL1, UCK1, UCKL1, UGGT2, ULK2, UNC13C, UNCX, UPF3A, UQCC2, UQCC3, UQCR10, UQCR11, UQCRC1,
UQCRQ, URGCP, USP11, USP34, UTRN, UVRAG, VASH1, VAT1L, VEZT, VMA22, VPS13A, VPS13B, VPS13C, VPS35L, VPS37D, VPS50, VWA5B2, WASH2P, WASH3P, WASH4P, WASH6P, WASHC1, WDR24, WDR45B, WDR48,
WDR59, WDR81, WDSUB1, WRAP73, WRNIP1, WSB1, WTIP, XRN1, XYLT2, YEATS4, YIF1B, YWHAB, ZBTB22, ZBTB37, ZBTB45, ZBTB47, ZBTB8B, ZC3H13, ZC3H7B, ZCCHC14, ZCCHC3, ZCCHC8, ZDHHC13, ZDHHC16, ZFAND3,
ZFP28, ZFP64, ZFP92, ZFPM1, ZFPM2, ZFR2, ZMYM2, ZMYND11, ZNF136, ZNF212, ZNF251, ZNF263, ZNF277, ZNF316, ZNF318, ZNF333, ZNF358, ZNF513, ZNF521, ZNF536, ZNF575, ZNF580, ZNF585A, ZNF585B, ZNF667,
ZNF703, ZNF707, ZNF764, ZNF771, ZNF786, ZNF827, ZNHIT1, ZNHIT2, ZSCAN10, ZSCAN2, ZSWIM4

Gene list: Up-regulated Genes In Cerebellum Of 6 Mon HD Q175 Mice Vs Q20 GSE73468
Study: GSE73468
